Gene set: MCF7 NILOTINIB 10NM 24H
Species: Homo sapiens
Database: Enrichr library Sciplex Drug Perturbation Signatures 2025
Set type: genes differentially expressed after treatment with a drug or compound
Resource: https://jaspar.elixir.no/

Up-regulated or higher (499):
HNRNPL, ABHD2, EIF4G3, HSDL2, DDX24, CYB561, TMEM65, MRI1, PKN2, NUCKS1, HSP90AB1, MLPH, TET2, SPTSSB, ZNF609, IGFBP5, SYNCRIP, ZBTB20, ZFHX3, ATP2B1, N4BP3, CTTN, SET, KRT80, SMC3,
ZNF791, EXOC1, AP1M2, SLC39A6, TOR1AIP2, TSLIG1, TOM1L2, ADRM1, ADIPOR2, RPL35A, SYNGAP1, MTMR1, TMEM245, SNRPB2, VGLL4, RPS24, TACC2, EAPP, PTBP3, ADNP, TRIM28, UFL1, TRIM24, YME1L1, HNRNPF,
EFCAB14, PDE7A, TBC1D9B, MDH2, KDELR1, SRSF11, PRPSAP2, GSE1, LRP10, AVL9, CSDE1, MLEC, MRPL13, MYCBP2, CWC27, EPC1, SLC44A1, MAN2A1, SMG1, COX6B1, CHKA, FUT8, TASOR2, STIP1, RPS12,
CTNNA3, SNX9, PMEPA1, FBXO22, RPS6, SUCO, WASF3, RNFT1, ACYP2, STX8, RPL14, HACD2, DLG5, CBFA2T3, TP53, IMMP2L, PRPF8, SERBP1, DMWD, MPHOSPH9, RAPGEF1, BAZ1B, CHPF, PFDN4, MBD4,
EPHB4, SEMA3B, DHX32, PPP1R12A, RABEP1, LARP1B, SEPTIN9, SON, HSP90B1, DCAKD, DNAJC9, LPGAT1, ELF4, WAC, DCAF5, PLEKHA6, RC3H2, SNX14, IBTK, PRDX1, NUP214, ACTR2, ZNF83, TNRC6B, WIPI2,
MPV17, ACTG1, CD58, IFI27, LY6E, BRI3BP, MSI2, PTPRF, FLNA, CCND1, DAND5, ATRX, HMCN1, SOX4, TRIM27, PIK3R1, UBE3D, LAMP1, LDLRAD4, LRRC58, RGS12, GATAD2B, JUP, HDGF, CHD8,
KRT10, TMF1, ZBTB38, DIP2B, TRPC4AP, KIAA1549, ANKRD50, NRIP1, AKAP9, PTPN3, GDI2, SH3RF1, CD164, STXBP5, NSMCE2, GPATCH2L, IL17RA, NPLOC4, YY1, KCTD20, PLCB4, BSG, DROSHA, ARFGEF3, EIF3A,
NPTN, COL4A5, NME4, TPT1, ABL1, TMCC1, CAPN1, LARP1, SFPQ, METRNL, PCM1, UBTF, SUMF1, PPIG, TFF1, ABCC1, SLF1, COL12A1, PDIA4, GOLGB1, PCED1B, LMBR1, RCAN2, MYO5C, SACK1B,
GCC2, KMT2E, AHNAK, SLC20A2, SHROOM2, PPP1R21, WDR73, DDAH1, RPS5, CSTB, CNOT4, AGPAT3, PHAX, RSF1, XPO6, MORF4L2, STAU1, NAA25, TRIM37, UBB, PFN1, CAP1, RPL37, SLC35F5, RAB11FIP3,
MARCKSL1, CLTB, RHOD, N4BP1, SNX6, SORT1, VCP, TMSB4X, OSBPL8, PARP14, H3-3B, AEBP2, RCOR1, EIF2AK1, ECE1, HSPA8, TOB1, ATXN1, SCAPER, PURB, TOPBP1, SLC7A2, CENPE, HSPB1, STT3B,
CLDN4, RB1CC1, TFF3, CHD1, PLAA, MARVELD3, CAPN8, ZNF721, TCF25, AFF4, SSH2, HLTF, ZMIZ1, EVL, SAMHD1, SF3B1, RALGAPA1, NIBAN2, TBCD, FAF1, SETD5, FNDC3B, TUBB, MTHFD1, TOP2B,
ZNF217, COG7, BPTF, PRR14L, CUL2, RAD23B, TRIO, DYNC1H1, USP32, PPIB, COPB1, TIMP3, NSUN4, ATRNL1, GNGT1, PCYOX1, SLC38A1, UBE2H, MTSS1, TTC3, KPNB1, CRK, FBXW11, ITM2B, POGZ,
SEC63, ELF2, HIF1A, SMARCD2, ELOVL6, BMP7, XRCC5, PRICKLE2, HSPH1, PSMA7, MARK3, SLC12A9, SYBU, ARHGAP5, TRIM33, WWC1, KHDRBS1, USP8, RABL6, SLC27A4, HNRNPR, ITPRID2, RNF103-CHMP3, NCAM2, CTSD,
EIF2AK2, MAP4K5, USP22, MARK2, CNNM2, CCT4, AP1S1, VEZT, RPL23A, EEIG1, DNMBP, CELF1, THSD4, DHX30, CPA6, GSK3B, XBP1, CDC42BPB, ELK4, NOS1AP, STAU2, BCAS1, CEP192, RPL5, LONRF2,
CPT1A, CMTM6, ACTN1, WAPL, EFR3A, BASP1, METTL16, PRPF40A, CRYBG1, TBL1XR1, PPP6R1, LRP1B, EEF2, ABCA12, RBPJ, RBM15, SFXN1, SLC19A1, KIDINS220, RBMX, RORA, INPP4B, FNBP4, SLC12A2, LNPEP,
RPS8, DARS1, USP48, ZBTB7A, ZKSCAN1, CDC14A, NDUFV3, RAB31, VPS28, ACVR1B, ASXL2, INTS1, SLC35D4, GAN, UIMC1, UBL4A, MEIS2, ANO10, WNK1, TMEM165, MORF4L1, PABPC1, FASN, STK38, ATXN2,
RPL28, ERC2, RBM25, GNA14, TMEM150C, RABGAP1, GPBP1, AKAP11, RPL11, PRELID1, CADPS2, MAPK14, DCAF10, FGF13, SLC38A9, TAGLN2, TRIP11, ZMYND8, PRRC2C, MTDH, EP300, PRXL2A, TRPM7, GNL2, CTSB,
DSPP, KAT7, ERBB3, YWHAB, MBOAT2, DHX9, MBD5, CKAP5, EIF4B, SH3BP5, REEP5, RPSA, ATXN7L3B, AFDN, MRPS18B, RMND5B, LRBA, LSM14A, CDC42SE1, ATXN3, HNRNPK, PTPRG, SPAST, CENPB, CUX1,
NUDT19, ELOB, IFI6, SERPINA3, RPS6KB1, PTPRJ, PIGU, DSCAM, LMF2, PSMD2, ODR4, DEK, KRT8, RDX, HNRNPC, MED13, GREB1, GNAS, SYTL2, TRIM4, EIF4G2, SETD2, TAOK1, NCKAP1, EMP2,
PPM1G, PTPRE, MROH1, YIPF4, SMIM44, UBN1, SMARCA4, APOLD1, RPL3, ITFG1, THBS1, PTP4A2, CREBBP, NPNT, MRPL57, FOXM1, NT5DC3, GIPC1, DOK7, PLEKHA5, ZNF800, ATL3, PARD6B, RGS6

Down-regulated or lower (498):
EPS8, ERBB4, FANCI, MAML3, TPM1, RTN4, PCDH7, TSPAN9, RAB40C, FARSB, PKM, HOMER2, HSPD1, PPP5C, RALGAPB, MMP16, HPRT1, RNASE12, ACLY, LCORL, NFATC2, TEAD1, GPATCH8, CAPZB, NEBL,
TBCA, FAM13B, NFX1, NXNL2, SIPA1L3, ADCY1, TMEM160, COX6A1, CORO1B, CACNG4, CSTPP1, TFRC, TRAPPC12, MACO1, AURKAIP1, UBE2N, AFG1L, MAN1A2, SEMA3C, PRKCE, DEPTOR, BTRC, IDH2, NASP, PIK3C2A,
JMJD1C, ZFP36L1, ASF1B, GFOD2, STARD10, SCLT1, RAB3GAP1, GPRC5A, DIAPH1, PPM1D, SRPK2, MAST4, RAB28, ICE1, OGA, RPL15, NSD1, POLK, SLC25A3, CAAP1, ZC3H14, HSP90AA1, H2AJ, SKA2, PRKRIP1,
KIF14, STX6, MAGI3, PCMT1, PTPRK, GPC6, ELOVL2, MAX, UBR5, MACROD2, RNF168, VKORC1L1, ATRAID, ZNF611, POLR2A, AK1, DIDO1, APEX1, NQO1, VPS8, CCNI, CBX3, PKIB, SULF2, N4BP2L2,
ASCC3, ITGB1, MSL2, RPLP2, FRYL, CALU, PIP4K2A, LRIG1, FRMD5, CCDC47, CRTC1, SIPA1L1, DAG1, SYDE2, SOS1, TPX2, TBC1D9, TCF12, CRTC3, ITPKC, NHS, FKBP8, POLR1A, NRP1, SUPT6H,
LIMS1, NT5C3A, PHLPP1, CBFB, LUC7L, SINHCAF, WIPF1, SYAP1, GTF3C5, NMNAT1, ESR1, PSMB1, PTPN1, DYM, RTN4RL1, BTBD9, AGO3, GNS, NCOR1, RCC2, RPL37A, TCERG1, ZDHHC20, VMP1, DNAJC11,
SLC24A3, GATA3, EZR, GGA2, NFATC3, EIF5AL1, TNRC18, DIAPH2, ATP6AP1, GLE1, RPS11, VCL, UQCC1, SPPL2A, SETBP1, AFG3L2, RPS19, SNX29, BCAS4, TMEM192, NRCAM, PPP3CB, HYAL2, CD9, BCAS3,
PGR, STARD13, MAML1, LARGE1, BRIP1, GLYR1, TBL1X, ALG8, PRRC2B, PIP5K1A, PRKD2, HIVEP3, SS18L1, PPP1R7, DLC1, VPS13B, ZNF91, SFXN5, ERGIC1, PBX1, NPDC1, KMT2C, MYO5A, EIF2S3, UVRAG,
ABCC5, CDH18, KLHL5, CERT1, NCOA1, PTPN4, ARHGAP21, PSMD12, ITGAV, RBM6, PKMYT1, FZR1, PTBP2, FHIP1A, TTF1, NPAS3, PACS1, KDM4B, WDR20, KAZN, ENPEP, SCD5, MYO9A, MEF2A, KNL1,
SLX4, LGALS3, SNRPD2, DUSP16, WWOX, CENPP, LYPD6, NDUFB10, GOLPH3, MRTFB, CALR, ZER1, ZNF592, MARCHF7, MTCL2, PBX3, OSBPL10, PPP2R5E, ZSWIM6, CRACD, RTF2, KRT18, RPRD2, MALRD1, TMEM161A,
SKIC3, CADM1, PLCXD3, UBL3, RNF216, NBEA, SPOP, RTN3, ESYT1, ELOVL1, PUM1, SLC38A10, RPN1, SANBR, GNAQ, DLGAP3, LMNA, SEC11A, LLGL2, LITAF, FMN1, ZNF703, RAB2A, ADGRV1, ARL15,
KMT5B, UGGT2, KIF13A, RBM14-RBM4, SFXN2, TOMM40, TRPS1, ZMYM2, LAPTM4B, DRC8, YLPM1, MPHOSPH8, MYL6, DDX6, APBB2, RBFOX2, TRIQK, PDE8A, SDK1, DHCR24, ATP5F1B, RNF19A, USP37, P4HB, LGALS12,
ENO1, CCNY, AACS, MYO1B, EPB41L2, RAB5A, YES1, CCSER1, CELSR1, VAPB, USP34, SMURF1, AOPEP, GFRA1, UBA2, SHROOM3, GART, MCM3AP, TMEM41B, HOOK2, TRAPPC9, GALNT11, HPCAL1, RREB1, RBM47,
ANK3, TENM3, TOP1, ATG10, RPS9, DPYD, RPS29, ZDHHC17, MIDEAS, MED27, SDF2, CDK6, MDM2, GPATCH2, SLC4A7, DHX15, YARS1, MYH9, ATAD2, SAPCD2, CA12, ERP44, ACTN4, SSBP2, MACROD1,
WEE1, B2M, N4BP2, PTEN, SBNO2, DOCK9, RPS15, FBXO11, PLXDC2, HECTD4, TGFB2, ZHX2, PITPNB, CNOT2, ECHDC2, TSC22D2, PHACTR4, NCOA6, KPNA3, PKP4, PRKCA, CLIC4, UBAP2, SCUBE2, PACS2,
TUBD1, SUGP2, CDK4, EYA3, LRCH1, TMEM181, GALNT10, BAG3, GRINA, ELL2, WASF2, ZNF407, YTHDF3, PPP4R2, FANCC, PLOD2, GRHL2, EEF1A2, MYOF, ARSG, MAP7, ATP9A, ARHGAP10, ABI2, POLR3A,
NR4A1, GRB2, UGDH, TTC28, TET3, ANKRD13C, CYB5B, CAPN7, THADA, ZNF566, ARMH3, AP1G1, NCOA2, LYPLA1, ACACA, PAXX, PPP2R3C, CDC37, KIAA1671, SLC25A29, SH3GL1, TP53BP1, DUS2, UEVLD, USP3,
MUSK, SMC5, WASHC5, LDLR, PSMD6, PPIA, SPSB1, SNRPB, PPL, MACF1, MLLT10, FOXO3, RPL31, HUWE1, TENT2, RGS17, RASAL2, SIL1, EPB41L1, MYADM, ARHGAP11B, SCARB2, COPE, RPL30, SYPL1,
SPPL3, DOCK6, RNF38, RAB10, MBNL1, RNF149, BAZ1A, RASSF8, BICDL1, RPLP1, AGR2, STRN3, SRSF4, SH3D19, TTC7A, PRKDC, CERS6, SH3BGRL, SARS2, RPL10A, SHLD2, GPHN, ATG7, IGF1R, TMEM209,
CHURC1, SHISA9, ELOF1, SMYD3, PAPSS2, UBR4, PRLR, RNF130, PARD3, CANX, EXOC4, ATP6V0E1, TOB2, MARCHF1, CAPNS1, UST, UBN2, RAP1B, AAGAB, RABGAP1L, PPP2R3A, PIGM, NCOA3
